BRD-A60245366_AS-601245_A375_24_h_1.11_um
Homo sapiens, Harmonizome dataset LINCS L1000 CMAP Signatures of Differentially Expressed Genes for Small Molecules

Set type: small molecule perturbation
Association: gene-small molecule associations by differential expression of gene following small molecule perturbation
Measurement: gene expression by L1000 assay

Increased expression (47):
SLC11A2 ASNS ENO2 PTGS1 GADD45A SALL1 SLC2A3 PTGDS RGS2 DNAJB2 CLEC2B WT1 P4HTM STAB1 PDHX ATP6V0E2 CXCL8 TNFAIP3 LGALS8 MMP1 HLA-DQA1 PLA2G2A H1-2 HMOX1 SOX17
H2BC12L MKNK1 ASS1 CCL2 KLK5 ADM TMEM158 FCGBP ARG2 TFPI2 NEFL CD163 MEIS2 H2BC12 BCAT1 AKAP12 JUND STXBP6 VEGFA RORA HSPA5 1060P11.3

Decreased expression (50):
ADGRG6 AHR AKR1C1 ARMCX2 BCAS1 C6orf62 CD24 CDH11 CEACAM6 COL10A1 COL1A1 COL5A1 DCN ERBB3 FABP7 FBN1 FXYD3 GAS1 GATM GPM6B GPSM2 GSTP1 IMPDH2 KYNU LTBP1
LY75 MAN1A1 MAP7 MARCHF6 MARCKS MEF2C MSRB2 MYBPC1 NEBL NFATC3 POLD4 PPP1R3C QPCT RBKS RPL37A S100P SATB1 SEC22B SERPINA3 SLC37A4 SOX10 SPARC SPINK2 TF VCAN
